CPC014 HA1E 6H-BRD-K68174511-10.0
Homo sapiens, Enrichr library LINCS L1000 Chem Pert

Set type: genes differentially expressed after treatment with a drug or compound
Resource: https://clue.io/

Up-regulated or higher (111):
- EHD2 (EH domain containing 2)
- NR1I2 (nuclear receptor subfamily 1 group I member 2)
- COBL (cordon-bleu WH2 repeat protein)
- HTT (huntingtin)
- CYP39A1 (cytochrome P450 family 39 subfamily A member 1)
- AASS (aminoadipate-semialdehyde synthase)
- CASP10 (caspase 10)
- CYP4F2 (cytochrome P450 family 4 subfamily F member 2)
- CBX4 (chromobox 4)
- DSTN (destrin, actin depolymerizing factor)
- GTPBP1 (GTP binding protein 1)
- ZBTB35 (zinc finger and BTB domain containing 35)
- SRSF11 (serine and arginine rich splicing factor 11)
- PWP1 (PWP1 homolog, endonuclein)
- PSMB1 (proteasome 20S subunit beta 1)
- OPHN1 (oligophrenin 1)
- HFE (homeostatic iron regulator)
- GRIN2A (glutamate ionotropic receptor NMDA type subunit 2A)
- ANXA2P2 (annexin A2 pseudogene 2)
- ANXA2P1 (annexin A2 pseudogene 1)
- CASP6 (caspase 6)
- RHO (rhodopsin)
- CD33 (CD33 molecule)
- ARF6 (ARF GTPase 6)
- SPR (sepiapterin reductase)
- GGCX (gamma-glutamyl carboxylase)
- GYS1 (glycogen synthase 1)
- ANKRD10 (ankyrin repeat domain 10)
- GPER1 (G protein-coupled estrogen receptor 1)
- CASC3 (CASC3 exon junction complex subunit)
- NPHP4 (nephrocystin 4)
- IL27RA (interleukin 27 receptor subunit alpha)
- BHMT2 (betaine--homocysteine S-methyltransferase 2)
- PRKD2 (protein kinase D2)
- CCL25 (C-C motif chemokine ligand 25)
- PPCDC (phosphopantothenoylcysteine decarboxylase)
- ARHGDIA (Rho GDP dissociation inhibitor alpha)
- EAPP (E2F associated phosphoprotein)
- HTRA2 (HtrA serine peptidase 2)
- CAPN1 (calpain 1)
- EEF1E1 (eukaryotic translation elongation factor 1 epsilon 1)
- POU5F1P4 (POU class 5 homeobox 1 pseudogene 4)
- MAMLD1 (mastermind like domain containing 1)
- ATN1 (atrophin 1)
- GCAT (glycine C-acetyltransferase)
- AAMDC (adipogenesis associated Mth938 domain containing)
- REG1CP (regenerating family member 1 gamma, pseudogene)
- DNAAF2 (dynein axonemal assembly factor 2)
- LOX (lysyl oxidase)
- GPR107 (G protein-coupled receptor 107)
- BCLAF1 (BCL2 associated transcription factor 1)
- ADAM2 (ADAM metallopeptidase domain 2)
- ADIPOR2 (adiponectin receptor 2)
- CA14 (carbonic anhydrase 14)
- HCK (HCK proto-oncogene, Src family tyrosine kinase)
- PIGH (phosphatidylinositol glycan anchor biosynthesis class H)
- ATXN2L (ataxin 2 like)
- PSMA7 (proteasome 20S subunit alpha 7)
- MICALL1 (MICAL like 1)
- VAPB (VAMP associated protein B and C)
- CETN1 (centrin 1)
- SASH3 (SAM and SH3 domain containing 3)
- DPY19L1 (dpy-19 like C-mannosyltransferase 1)
- MALT1 (MALT1 paracaspase)
- BAHCC1 (BAH domain and coiled-coil containing 1)
- CACNG5 (calcium voltage-gated channel auxiliary subunit gamma 5)
- PPP1R17 (protein phosphatase 1 regulatory subunit 17)
- NTRK2 (neurotrophic receptor tyrosine kinase 2)
- CLN8 (CLN8 transmembrane ER and ERGIC protein)
- ECD (ecdysoneless cell cycle regulator)
- PTK2B (protein tyrosine kinase 2 beta)
- CAMK2G (calcium/calmodulin dependent protein kinase II gamma)
- CFH (complement factor H)
- COL1A1 (collagen type I alpha 1 chain)
- ADAR (adenosine deaminase RNA specific)
- PRG4 (proteoglycan 4)
- CTSG (cathepsin G)
- CCDC59 (coiled-coil domain containing 59)
- CREB1 (cAMP responsive element binding protein 1)
- BEX4 (brain expressed X-linked 4)
- ADNP (activity dependent neuroprotector homeobox)
- CRTC1 (CREB regulated transcription coactivator 1)
- CCR9 (C-C motif chemokine receptor 9)
- GREM2 (gremlin 2, DAN family BMP antagonist)
- SERINC5 (serine incorporator 5)
- CSTF2T (cleavage stimulation factor subunit 2 tau variant)
- GZMA (granzyme A)
- CEP164 (centrosomal protein 164)
- DPM2 (dolichyl-phosphate mannosyltransferase subunit 2, regulatory)
- DCAF6 (DDB1 and CUL4 associated factor 6)
- SPAG7 (sperm associated antigen 7)
- DHTKD1 (dehydrogenase E1 and transketolase domain containing 1)
- CLIP1 (CAP-Gly domain containing linker protein 1)
- DUS4L (dihydrouridine synthase 4 like)
- AP2S1 (adaptor related protein complex 2 subunit sigma 1)
- FERMT1 (FERM domain containing kindlin 1)
- CYP3A7 (cytochrome P450 family 3 subfamily A member 7)
- PSPH (phosphoserine phosphatase)
- HIPK3 (homeodomain interacting protein kinase 3)
- CHST2 (carbohydrate sulfotransferase 2)
- CTNND2 (catenin delta 2)
- C11orf71 (chromosome 11 open reading frame 71)
- CST8 (cystatin 8)
- PKP3 (plakophilin 3)
- PRCP (prolylcarboxypeptidase)
- MTCL1 (microtubule crosslinking factor 1)
- FCHSD2 (FCH and double SH3 domains 2)
- GPC1 (glypican 1)
- NMT1 (N-myristoyltransferase 1)
- CAPN10 (calpain 10)
- INPP5D (inositol polyphosphate-5-phosphatase D)

Down-regulated or lower (69):
- IGFBP2 (insulin like growth factor binding protein 2)
- CACNA1I (calcium voltage-gated channel subunit alpha1 I)
- HS3ST1 (heparan sulfate-glucosamine 3-sulfotransferase 1)
- HOXA11 (homeobox A11)
- ABHD2 (abhydrolase domain containing 2, acylglycerol lipase)
- CD320 (CD320 molecule)
- ASS1 (argininosuccinate synthase 1)
- ZSCAN2 (zinc finger and SCAN domain containing 2)
- ZSWIM1 (zinc finger SWIM-type containing 1)
- ATP5MJ (ATP synthase membrane subunit j)
- COPB2 (coat protein complex I subunit beta 2)
- CDC40 (cell division cycle 40)
- HBS1L (HBS1 like translational GTPase)
- RIPOR2 (RHO family interacting cell polarization regulator 2)
- ACKR4 (atypical chemokine receptor 4)
- CAPZA2 (capping actin protein of muscle Z-line subunit alpha 2)
- DPP4 (dipeptidyl peptidase 4)
- BTF3P11 (basic transcription factor 3 pseudogene 11)
- CILP (cartilage intermediate layer protein)
- NOLC1 (nucleolar and coiled-body phosphoprotein 1)
- HADHA (hydroxyacyl-CoA dehydrogenase trifunctional multienzyme complex subunit alpha)
- COX7C (cytochrome c oxidase subunit 7C)
- NOP14-AS1 (NOP14 antisense RNA 1)
- ADAP2 (ArfGAP with dual PH domains 2)
- CD86 (CD86 molecule)
- ALOX5AP (arachidonate 5-lipoxygenase activating protein)
- CPA1 (carboxypeptidase A1)
- REX1BD (required for excision 1-B domain containing)
- TRMT5 (tRNA methyltransferase 5)
- BATF (basic leucine zipper ATF-like transcription factor)
- CPA2 (carboxypeptidase A2)
- AHNAK (AHNAK nucleoprotein)
- GRM5 (glutamate metabotropic receptor 5)
- DOC2B (double C2 domain beta)
- HOXD10 (homeobox D10)
- ME2 (malic enzyme 2)
- DSG2 (desmoglein 2)
- ADH5 (alcohol dehydrogenase 5 (class III), chi polypeptide)
- PTGER4 (prostaglandin E receptor 4)
- LAMB4 (laminin subunit beta 4)
- IGFBP1 (insulin like growth factor binding protein 1)
- IFRD2 (interferon related developmental regulator 2)
- CANT1 (calcium activated nucleotidase 1)
- C6orf62 (chromosome 6 open reading frame 62)
- ACAA1 (acetyl-CoA acyltransferase 1)
- PHGDH (phosphoglycerate dehydrogenase)
- TMT1A (thiol methyltransferase 1A)
- AFF1 (ALF transcription elongation factor 1)
- IGF2R (insulin like growth factor 2 receptor)
- CHD7 (chromodomain helicase DNA binding protein 7)
- OLFML2B (olfactomedin like 2B)
- ACO2 (aconitase 2)
- MROH9 (maestro heat like repeat family member 9)
- DOCK6 (dedicator of cytokinesis 6)
- CLUL1 (clusterin like 1)
- HEMK1 (HemK methyltransferase 1, mitochondrial release factors N(5)-glutamine)
- CNIH1 (cornichon family member 1)
- RETREG2 (reticulophagy regulator family member 2)
- DAG1 (dystroglycan 1)
- TDRD3 (tudor domain containing 3)
- EPS8L2 (EPS8 signaling adaptor L2)
- IQGAP1 (IQ motif containing GTPase activating protein 1)
- DYNC1LI2 (dynein cytoplasmic 1 light intermediate chain 2)
- CFLAR (CASP8 and FADD like apoptosis regulator)
- GFI1B (growth factor independent 1B transcriptional repressor)
- FAM120A (family with sequence similarity 120 member A)
- EIF4E2 (eukaryotic translation initiation factor 4E family member 2)
- BTD (biotinidase)
- ADCK2 (aarF domain containing kinase 2)
